ADRBK1 knockdown 96h PC3
Homo sapiens, Enrichr library L1000 Kinase and GPCR Perturbations

Set type: genes differentially expressed after knockdown, knockout, mutation or overexpression of the named gene
Resource: https://clue.io/

Up-regulated or higher (300):
ALAS1, LPIN1, ZG16, USP22, TEX13A, OR1G1, FAAP24, LAMA1, PEX5L, ZNF157, KIR2DL1, IL23A, MGC4859, MGC12488, LUZP4, TMPRSS6, OR7A17, UNC5B, PYCR3, PYY, MT3, KRT19P2, TUT1, ACTR2, UGT2B4,
LOC220077, TRPM3, DRG2, SLC4A10, H1-4, NECTIN1, ABCC9, TMEM238L, IL12A, LOC100288594, PDGFA, ZCCHC14, PRMT2IP, PAPOLB, TRIM15, MIR622, SMIM14, OPRM1, GAD2, NIPSNAP3B, PLA2G1B, RBMXL2, TEX41, FGF21, TRIM62,
CIITA, CDKN2A, OR11A1, CDX1, WRNIP1, QTGAL, YJU2, FAM13C, CNKSR1, KIF17, SERGEF, CATR1, CERNA1, CNTN5, C1orf21, LOC729164, KREMEN2, TNXB, LRRC3, GOLGA8G, FAABTP, TBC1D31, ZNF155, F10, SERPINA3,
RPL27, MAGEB4, FHIP2B, LOC100134713, CYP2C9, MGRN1, HLA-DPA1, ZFHX4, MICALL1, APC, ITPK1, GPR85, PSG7, H4C7, PDE6A, IKBKG, TTTY15, USP29, NARS1, RAB35, ST8SIA5, CD53, LOC399904, EPM2A, HERC2P3,
AGPAT4, MECP2, KCMF1, RARB, GUCY2F, DDR1-DT, SKIL, BEGAIN, MYT1L, CSTPP1, HOXD9, FAM168A, NPY6RP, DPPA4, TOB2, RPL7, FAM182B, CYP4F8, IGHA1, SPICE1, GPR37, ACE2, GPT, SHBG, SLC10A2,
RPAIN, KRT83, FAM174B, OR10H2, KLF3, SYCE1L, PNLIPRP2, TBCE, MRTO4, CPA4, DELEC1, RNF44, FAM110D, ABCG5, AKAP6, MAFG, MAGEA8, KLF17P1, PPEF2, FRMD4A, IL22, THAP9, WNT7A, PHLPP2, KIR3DL1,
GRB10, ERN2, ZNF225, TACR1, ARNT, BTRC, PAQR5, CAPN11, MEF2C, NPY4R, SORBS2, BRF1, HYAL3, TNFRSF9, BAG5, PKDREJ, TRAIP, CCNA1, UBXN2B, MAPK9, RNF2, PNRC1, BCL3, GRM5, MICU1,
CCDC69, MAST4, MCF2L2, BZW2, SRI, HARS2, FAM120C, WDR5B, TFE3, OPRD1, ZNF205-AS1, KRTAP1-3, SLC2A4, SEC14L3, TRIB3, RALGDS, CDKN1B, PAX3, TUBGCP4, HOXD1, ANKRD36, LOC440792, FOXJ2, SQSTM1, CFAP45,
PPP4R4, VWA7, PIK3IP1, NPFFR1, APOC2, CCDC92, PEX26, FAM53B, AMBP, HESX1, GPR162, CDY1, BRS3, KDM3A, ZBBX, TAAR3P, SPAM1, LINC03124, SCN8A, HSPH1, NR2E3, TRAF3IP2, B3GALT4, SLC50A1, DCLK1,
PTPRA, ARHGAP22, DKFZP434C153, DOCK3, XPNPEP3, LYN, AP4E1, INPP5K, LOC1720, NAA80, RGS5, NPHP4, SLC2A2, NTSR1, NCAPH2, RGR, FLJ13224, SOX18, SMIM2, VCL, NAP1L4, NPVF, CYP2A6, CCT8L2, POM121L9P,
PGCKA1, TARS2, NLGN4Y, MAMLD1, KMT2D, AAK1, BTBD18, LINC01587, PRDM9, TFAP4, XCR1, RIMS1, MRPS11, GNL3LP1, CDK8, RCAN2, PDZD7, TNFRSF11B, CCIN, FEZF2, CCDC7, FIG4, UFM1, LIPA, MTTP,
GAPDH, TAAR5, H2AC4, C5AR2, MLLT1, MLLT10, CCDC33, CACNA1B, SLC25A30, UBTD1, SLC5A4, SLC17A5, ATAD5, TRPM6, ZNF76, DNAJC28, POU5F1B, SPR, TAS2R13, KCNJ13, ADGRV1, POLR2A, ATP2B3, TMEM223, PNMA3

Down-regulated or lower (300):
ABI2, ACOT11, ADCK2, ADRB3, AGBL2, AGO3, AGTR1, AKTIP, AP1G1, AP2A2, AQP2, ARK2N, ARL2, ARMH3, ARPC2, ARRB1, ASF1A, ATOSB, ATP5F1B, ATP5PF, AURKA, B3GAT1, B4GALT6, BAD, BAIAP2L2,
BBS7, BCL7B, BIRC5, BLTP1, BMPR1A, BORCS8, BUB1, BUD31, C7, CAD, CASKIN2, CBX5, CCDC15, CCNA2, CDK6, CEACAM3, CELF1, CEP170, CFAP74, CFL1, CHEK1, CHMP6, CLASP1, CLCNKB, CMKLR2,
CNGB3, COL15A1, COL4A1, COL5A1, COX7A2L, CRH, CSNK2B, CTDSP1, CTSF, CYLC1, CYP46A1, DAPK2, DDX24, DENR, DHPS, DHX57, DLX6, DMAC2, DMC1, DMWD, DPYSL4, DUSP6, EDRF1, EFCAB14, EGR1,
ELK1, ELOA, EML4, ENOSF1, EPB41L1, EPB41L2, EPHX3, ETV5, EVA1B, EYA3, EZH2, FAM168B, FAM20B, FBXW7, FIRRM, FKBP1B, FLOT2, FLT4, FSHR, GALNT1, GART, GINS2, GJA8, GLG1, GMEB1,
GNAQ, GNB5, GNRHR, GORASP2, GP2, GPATCH1, GPR50, GRAP2, GRIN2D, GRPR, GTF3C4, GTSE1, GUCA1B, H2AX, H3C1, HLA-DPB1, HNRNPM, HOXB8, HPSE2, HTR3B, ICA1, IGHG1, IGLV3-19, IKBKB, IL1RAPL1,
IL1RAPL2, ILK, INPP5D, IQCK, IRS1, ITGA2B, ITGAE, ITSN2, KAT8, KCNAB3, KIAA0586, KIDINS220, KIF15, KIF1C, KIF2C, KIR2DS5, KIT, KLK15, KPLCE, KRT38, KRT9, LAIR2, LMAN2L, LMTK2, LOC100093698,
LOC254896, LRCH4, LSM7, LTA4H, MADCAM1, MAP3K2, MBOAT7, MCM3, MCOLN3, MED31, MEGF8, MFF, MLL4, MRM2, MRPL20, MRPL49, MTERF4, MYCN, MYH6, NADK, NBAS, NCBP1, NEDD4L, NME6, NOL10,
NOVA1, NPAS1, NR2F6, NUCB2, NUDT6, NUP88, OCEL1, ODAD2, OR5I1, P2RX4, PAH, PAIP2B, PAPSS2, PARG, PAXBP1, PAXIP1, PCBP1, PCDHB13, PCNP, PCSK7, PDCD5, PDE4D, PEX1, PGM1, PHF2,
PHF8, PHKA2, PIN1, PLCB2, PLCG1, PLK4, PNN, POLR2I, PPIG, PPP1R12A, PRDM16, PRKX, PRPF38B, PRUNE1, PSMB2, PSPH, PTPN9, PYGO1, R3HDM1, RAB11FIP3, RAD51C, RBMS2, REM1, RFC5, RFX3,
RFXANK, RGS11, RGS12, RGS9, RHO, RIF1, RIPPLY3, RNF39, RPL7A, RPRD2, RPS24, RRP15, RWDD2B, SAP130, SCLY, SCN5A, SCN7A, SCNN1D, SCP2, SFI1, SGK2, SGPP1, SIRT3, SLC20A2, SLC39A2,
SLC4A4, SLC6A6, SLTM, SMAD6, SMC1A, SMC2, SP2, SPAG16, SPAG7, SPSB3, SUMO2, SYN3, SYNGR3, TBX19, TBX5, TECPR2, TEFM, TG, TIMM9, TJAP1, TMEM176A, TMEM208, TMX2, TONSL, TOP2A,
TPT1, TRPC1, TUSC2, TYW1, UGDH, UPK1A, WDCP, WDFY3, XBP1, XPNPEP1, ZBTB18, ZCCHC4, ZFP37, ZFYVE16, ZNF202, ZNF324B, ZNF337, ZNF350, ZNF442, ZNF507, ZNF516, ZNF74, ZRSR2, ZSCAN12, ZZEF1
